# CLIC4 knockdown 96h HCC515

Organism: Homo sapiens
Source: Enrichr library L1000 Kinase and GPCR Perturbations
Set type: genes differentially expressed after knockdown, knockout, mutation or overexpression of the named gene
Resource: https://clue.io/

Up-regulated or higher (300):
ABCB11, ABCC10, ABCC5, ABCD2, ABCG4, ABO, ACTR1A, ACVR1B, ADAM22, ADAM7, ADAMTS20, ADCK2, ADGB, AGBL3, AGFG2, AKAP9, ALOXE3, AMBRA1, AMELX, AMZ2, ANK2, ANKRD34C, ANKS1B, AP1G2, AP4S1,
APBA3, APC, ARHGEF11, ARHGEF17, ARID4B, ARR3, ASB4, ASCL3, ATP13A2, ATP2B3, ATP6V0A2, AZGP1P1, B9D1, BCAP31, BICRA, BLVRA, BORCS6, BTRC, C2CD2L, C2orf72, CALCR, CALD1, CBLB, CCDC106, CCDC144A,
CCL13, CCL23, CCR9, CD160, CDH7, CDK3, CDKL1, CEACAM4, CEND1, CENPT, CFAP74, CGGBP1, CHRNB4, CIZ1, CLCNKB, CLN3, CLTC, CNGB3, COL4A3, CPLX2, CPSF1, CREBBP, CRISP1, CT55, CYP3A7,
DCAF4, DCAF8, DCLK2, DLX6, DMC1, DNAJC28, DRD3, DSPP, DZIP3, EDC4, EFCAB6, EIF4EBP2, ENGASE, EPB41L4A-DT, EPM2A, ERC2-IT1, ERCC3, ERI3, ESRRB, EXTL3, EYA1, EZH1, F10, FAM13C, FAM186A,
FBXL15, FBXL18, FBXO21, FBXW10B, FEM1B, FGF8, FMR1, FRAS1, FRAT1, FUT9, GABRG3, GBF1, GGA2, GID8, GLP1R, GLS, GNA11, GNPAT, GOLGA1, GPR157, GPR45, GPRASP3, GPX5, GRIA3, GRM7,
HEMK1, HIF1AN, HLA-DMA, HLA-DQB2, HOXA3, HOXA6, HOXD9, HSD17B14, HTR1E, HUWE1, HYAL4, IDH3G, IDS, IFT54, IKBKG, IKZF4, IQSEC1, KANSL3, KCNC4, KCNJ14, KDM5B, KHK, KIF25, KIF26B, KLF17P1,
KLHL1, KLK14, KPNA2, KRT18, KRTAP4-7, LDLR, LGALS14, LINC02249, LOC100272228, LOC79999, LRCH4, LRFN3, LRRC14, LSS, LTB4R, LYN, MAGEB3, MAGEL2, MAP3K12, MAP3K13, MAST2, MCF2, MCM3AP, MECP2, MERTK,
MIA2, MICU1, MKRN3, MMS19, MPC2, MST1L, MTMR1, MTNAP1, MYH15, MYO5A, MZF1, NAA60, NDST1, NDUFS2, NHERF4, NPHS2, NR5A2, NRBP1, NSD1, NSDHL, NUDT13, OPA3, OR12D2, OSER1, P2RX3,
PAK5, PCDH11X, PCDHA2, PCSK6, PDCL, PDK2, PHAF1, PHF2, PHF20L1, PI4K2A, PIGC, PLA2R1, POLH, PPARD, PROC, PRODH2, PRRG2, PSEN2, PSG7, PTGER3, PTPN21, QKI, RAB11FIP3, RAB35, RAB7A,
RAF1, RALGAPA1, RALGPS1, RARB, RASAL2, RASGRF1, RC3H2, RDH8, REEP2, RFPL2, RGS12, RHBG, RIMS1, RNF185, RNLS, RPL10, RPL23A, RPL32, RPS15, RPS3A, RRP8, RTL8C, RUSC1, RWDD2A, SCN7A,
SCRN3, SEC14L4, SEMA3D, SGCA, SHANK2, SIRT4, SLC12A3, SLC15A1, SLC26A10P, SLC38A10, SLC6A11, SNX29P2, SP2, SPACA1, SUPT7L, TAC3, TAFAZZIN, TAPBPL, TCEAL1, TEDAR, TGFB1I1, TIMP1, TLL2, TLX2, TMEM186,
TMEM212, TRIM3, TRMT1L, TRMT44, TUB, TXNRD2, UBOX5, USP2, USP53, USP7, VDAC3, VIM, VPS13A, WNT8B, XCR1, ZBTB7C, ZC3H7B, ZFTRAF1, ZFYVE9, ZNF355P, ZNF358, ZNF444, ZNF609, ZNF839, ZSCAN2

Down-regulated or lower (300):
SLC19A1, FANCA, PRDM11, EDA, KRT85, KDM4D, PDE3B, PTPRJ, HACL2, PEAK1, OTOF, ABCC9, SLCO1A2, LILRA5, CDC42EP2, WNT1, EMC1, WHR1, ZNF562, FAM234B, GPR37L1, GDAP2, SCAND2P, SH2D3C, C5AR2,
GUCA1B, HOXA2, HSD17B10, TEX13B, KLHL18, GRK1, CACNG5, CCDC30, KRT37, MAU2, DOHH, SART3, MTHFD2L, SH3TC2, AANAT, TBL1Y, IRGC, ASF1B, DHX34, ATF5, HSD17B3, CHRNA4, GRIN2D, WASF2, PRKN,
TERF2IP, TNP1, CADM3, OCM2, OR7C1, CDKN2A-AS1, OR3A2, HCG4B, CTAGE11P, LOC220077, PAX3, NFIX, CATSPERZ, LOC145678, SFSWAP, TSR1, P2RX2, LZTS1, H2BC11, NOS2, DRC11, DDX49, MPL, DLGAP1, C22orf31,
OR7A17, RFC1, GABRR2, OR7A10, TIMELESS, LOC100505870, LOC100506571, SLC6A5, VPS50, TLX3, PPAN, ACAN, GPR31, DUX4L8, PTCH2, TEX13A, RBPJL, MAP2K7, CNTN6, RPL30, EXTL1, RPS4X, KCNQ3, CAPN10, PUS7L,
TMC7, PEX10, UPF1, PEX7, BMP8B, ACR, CLIC4, NTN3, NSD3, SYT12, FGF16, FMO6P, CLEC4M, LHPP, KCNA6, ZNF41, PITX3, LPAL2, DNPEP, OAZ3, LHX5, NELFE, PHF20, SAA3P, B4GALT7,
COL11A2, SBNO1, SLC49A3, SNTG2, FLRT1, ZNF343, CLEC4E, CCT8L2, CEBPB, RGR, CYCS, FLJ20712, ADCY1, GPR68, CEMP1, SIGLEC5, GCKR, LUZP1, SSX3, NTN1, FSCN2, ADAM30, ABI3BP, ALOX5, SNED1,
POU6F1, GIPR, RBMXL2, JAK3, RPL7, CRYBB2, RAB3D, TBR1, PPP1R11, TNK1, ZNF771, RPL35A, IGHA1, ZNF3, ZNF814, TSSK1B, CABP5, ETV6, ECE2, DIS3, FER1L4, PLSCR2, MKRN7P, CARD14, HR44,
OR2S2, OR2H1, SIRT5, MGAT5, PGK2, GAPDH, CRACDL, OTUD7B, KMT2D, HBS1L, KSR1, TGDS, RNF24, NYX, NRL, AVPR2, PDCD2, CEP72, RPS19, OR10C1, ZSCAN32, HCRT, KLK15, OR2H2, FGF22,
TUBGCP2, CASS4, TPT1, BARX2, MATN1, MT3, SOX30, FAF2, TPMT, ADRA1D, HDAC11, HCN2, GRIK3, TRIM31, HIF3A, CLEC1B, PRY, LIM2, NR1I2, FZD8, CYP2C19, SETDB1, TACR3, NPPC, ERICH1,
ODF1, IFT122, EEF1AKMT2, PPFIBP1, TAAR3P, SYCP1, FBXO22, LINC03124, RPGRIP1, FBXO41, GLRA1, DYNC2LI1, UBE2C, ZNF200, KEAP1, GJA9, NCOR1, SIGLEC8, NCKIPSD, KCND1, RREB1, GML, BRCA1, HYDIN, LLPH,
CCDC57, KRI1, GJD2, SMA4, MC2R, SOX14, SQSTM1, LCOR, BRD7P3, ZKSCAN3, CCKAR, CRYGA, EEF1E1, WNT6, DCHS2, MAGEC3, ZBP1, GPR25, CABP2, PPIL6, FSCN3, PRPS1L1, PSPN, AVP, H2AC18,
TULP1, UBXN7, OR10H2, AVPR1A, SRSF10, BMP7, CDC25C, ISG20L2, NDUFAF7, GPKOW, ZNF484, LCMT2, CATSPERG, DRD4, SLC7A4, PAPOLG, POU2F2, HTR7P1, RSRC2, CHRNE, CEACAM3, HLA-DRB4, CRTC1, DNAH2, GLP2R
